Gene set: Srf-Regulated Cardiomyocytes Cardiomyocyte Exp1 GSE109425 1
Species: Mus musculus
Database: Enrichr library RNAseq Automatic GEO Signatures Mouse
Study: GSE109425
Set type: genes differentially expressed between conditions of a GEO RNA-seq study

Up-regulated or higher (250):
Rrp7a Slc25a23 Hspa1l Zfp710 Gga2 Retreg2 Fbln1 Spryd3 Tmem59 Mybpc3 Slc39a11 Sirpa Nudt18 Bcr Ndrg3 Brk1 Armh4 Wdr47 Hdac5 Cpeb1 Mlip Zfp36l1 Zfp954 Glmp Ttc39a
Relb Zfp688 Gm7334 Cyb561 Slc25a14 6430548M08Rik Atp6-ps Vamp8 Ptpra Brd2 Stx11 Igsf23 S100a16 Gm13889 Rtp4 Popdc3 Plscr1 Arhgdia Cfap126 Lmod2 Ptdss1 1500009L16Rik Abcg2 Habp4 Cox8a
Crnkl1 Zdhhc24 Ccdc149 Atf6b Cdh2 Nlrc3 Gnao1 Masp1 Fxyd6 Hsp90aa1 Myoz2 H2aj Ephx1 Rhob Pam Myl12a Vta1 Rbmx2 Os9 Sdf4 Nrap Mfge8 Lnx1 Btd Gmfb
Gnai2 BC017158 Arpc3 Scx Tor3a Trib1 Ccndbp1 Zw10 Otulin Ergic3 Nphp1 Wdr35 Sdc2 Lrp11 Alpl Tmem50a Klhl41 Praf2 Acss2 Nucb1 Nfkb2 Brms1 Ift27 Hgs Dhrsx
Bcl6 BC005624 Mvp Uba7 Znhit2 Dhx32 Spg21 Cdk9 Otud1 Tex264 Sumf1 Mapk12 Arhgap24 Vps37c Cpe Ahnak2 Sema3b Coq8b Zfp593 Itgb5 Lamc2 Nlrp10 Evc2 Mpc1-ps Polr3h
Pole3 Cd68 Tlr2 Ift57 Arf5 Ddx54 Ppp1r15a Cacna1h Kcng2 Ces3b Fkbp9 Sgcg Pgap3 Rtl8c Jund Sertad1 Trim32 Ttll12 Gas2l1 Nt5e Scamp2 Fgfr1 Hgsnat Vac14 Ckap4
Dbnl Nosip F2r Slc35a5 Ebna1bp2 Ormdl3 Gusb Cnpy3 Tnip1 Jam3 Cenpa Scap Plpp6 Npc2 Itm2c Gclc Nab2 Anxa4 Etv5 Carmil1 Csrnp1 Bambi Ostf1 Npdc1 Ahi1
Ykt6 Rpp25 Tob2 Kcnj14 Cstb Cilp Ankrd45 Plxnb2 Slc35f5 Hsd17b12 Serpinb6b Atp9a Fstl3 Lgmn St6galnac4 Wwp2 Spint2 Ntn4 Ctsa Armc5 Blvrb Cdkl2 Casp9 Tmem43 Echdc2
Fbxo32 Lpin2 Slc25a1 Tspo Sorl1 Mid2 Sec22b Rnd1 Stk36 Csrp3 Abra Tnfrsf12a Smim14 Nmrk2 Fhl1 Atf3 Tgfb3 Syk Mkrn1 Fam20c Grk5 Lgals1 BC017643 Hmox1 Dnal4
Tlr4 Tk2 Setmar Cyp4b1 Pygo2 Plbd2 Itga7 Cand1 Hspb7 Mok Mybpc2 Bpgm Mob3a Dync2li1 Mafk Rasa3 Arpc1a Ndfip1 Fuca1 Zkscan6 Rcan1 Sulf2 Eef1b2 Cfl1 Srebf1

Down-regulated or lower (250):
Hus1, Fam133b, Pdss1, Mical2, Map4k3, Mindy2, Frmd5, Fbxl22, 0610009L18Rik, Lifr, Ipo7, Kcnn2, Ryr2, Peds1, Timm21, Anks1, Pdcl3, Ift81, Capza2, Tspan12, Zfp442, Plod1, Bag2, Narf, Cox11,
Sema3c, Arhgap5, Prim2, Flvcr2, Nsun3, Cfap20dc, Slc16a7, Rmdn1, Tnik, Usp25, Svil, Ankrd49, Lin54, Ptprz1, Mroh1, Gm14406, Zfp968, Kcnip2, Ralgapa2, Adcy5, Spr-ps1, Mrpl47, Klhl31, Prkaa2, Mus81,
Zfp97, Zfp9, Zfp606, Actc1, Elovl5, Apool, Mpp7, Slc29a2, Cmc4, Hcn2, Tnpo1, Atp11a, Gm14416, Rbpms, Ednra, Cluh, Tufm, Grhl2, Bcl11b, Sh3kbp1, Grip2, Sucla2, Trim55, Zfp617, Qrsl1,
Cyp2e1, Pitpnm3, Fv1, Klhl7, Dgke, Srf, Zfp397, Metap1d, Slf2, Foxred1, Acad10, Lrp6, Prox1, Slc10a2, Sri, Mgrn1, Mob4, Ppargc1b, Npl, Pld6, Zfp709, Pigh, Adsl, Zfp966, Rbm18,
Gm15443, Atcay, Aldh9a1, Rdh13, Styx-ps, Fgf9, Gk, Msrb3, Mrps2, Tiam1, Gm14296, Zfp960, Hycc1, Slc46a2, Zfp1006, Zfp933, Zbed4, Itgb1bp2, Rab18, Rab9, Cited4, Zfp11, Kdm7a, Lars2, Gm14399,
Mmd, Zfp961, Zfp251, Abcb6, Igf2bp3, Zfp870, Aasdh, Gm10033, Tafa3, Capzb, Myh6, Ubald1, Igsf9b, Chd6, Ccne2, Nup62, Zfp1010, Dhx35, Tpm1, Rbpms2, Tmlhe, Ccdc69, Lrrc10, Pnck, Popdc1,
Ccdc47, Slmap, Dlst, Tg, Abraxas1, Smad3, Zfp952, Tmem50b, Slc25a51, Larp1b, Tomm70a, Hs6st2, Gm8113, Cs, Apln, Gucd1, BC025920, Pdhb, Shmt1, Snn, Rab17, Micall1, Rp1, Tnnc1, Zfp958,
Gm14400, Otud4, Marchf6, Timm44, Wdr1, Zfp536, Ckm, Ppp1r3b, Lrrc4b, Acsf2, Itga6, Gm43841, Stc2, Pcyt2, Uchl5, Acot3, Wdr89, Myl3, mt-Nd4, Abcd3, Rsad1, Zfp759, Klhl23, Tmem161b, Ung,
Gm9903, Prkar2a, Muc4, Fblim1, Ythdf3, Bbs10, Cldnd1, Ptges3l, Kctd6, Nlgn1, Pcyt1a, Rtn4r, Snx30, Spryd4, Gm14324, Rhpn2, Ube3a, Tppp, Cish, Slc8a1, Fermt2, Cadm4, mt-Nd4l, Nsmaf, Gm44821,
Coq6, Rab3il1, Ciao3, Nabp1, Ibtk, Larp4, Zfp975, R3hdm1, mt-Nd5, Popdc2, Zfand4, Pdlim7, Myom1, Nkiras2, Zfp773, Mpped2, Prodh, Actg1, Slitrk2, Zfp930, Zfp128, Kbtbd12, Blcap, Dact3, Lysmd3
